Gene set: gammaherpesvirus 68 (MHV-68)_mouse_spleen_GDS4775_microbe:111
Species: Mus musculus
Database: Enrichr library Microbe Perturbations from GEO
Study: GDS4775
Set type: genes differentially expressed after infection
Resource: http://www.ncbi.nlm.nih.gov/geo/

Up-regulated or higher (271):
Ehd4, Ptgdr, Cep85, C79122, Aspa, Madcam1, Shisa7, Gm19990, Prkcq, Gm4354, H2-T7, Mlip, BC051142, Gm9564, C80165, Trim56, BC094435, Snx8, Ube2c, Evi2a, 5930433N17Rik, Saa3, Tmem131, Fscn3, Rgs13,
Mogat1, Gm14226, Scgb3a1, Igsf6, Ccdc122, Iglv1, Cyp3a16, Cdk1, 4930506C21Rik, 9530078B04Rik, Tlcd4, Ccna2, 1700052M09Rik, C79999, Leng8, Gm10482, Mir142, Slc25a46, Def6, Zc3h12d, Mthfd2, Ccl5, Pm20d2, Cirbp, Gm4022,
Cntnap4, Cngb3, 7030407E18Rik, 9830004L10Rik, Fa2h, Il27ra, D630030B22Rik, Hemgn, 4930448D08Rik, Srsf5, 4933440J02Rik, Gm20777, Mad2l1, Slc15a2, Usp33, Dis3, Myo5b, Rnf152, Gm2897, Cyp2d40, AW495222, Pdk4, Mns1, Fbxo34, C87033,
Apol11b, Cenpe, Basp1, Kif20a, Clec2i, Was, GM6453, Lrit2, D15Ertd180e, 2510017J16Rik, Rgcc, Kcnk2, Hdac8, Gm20383, Mgat4e, Ermap, Espl1, Nsmce2, Igk-V1, D6Ertd490e, Mybl1, Mef2b, Cd3e, Gm46901, Il17ra,
Mup7, A430093F15Rik, E230008J23Rik, C920008N22Rik, Lce1f, Plxnb1, LOC100503456, Gpd1l, 1700048F04Rik, Net1, Rnase10, Ndufa5, 1700049E17Rik2, GM11237, Trp53tg5, Zkscan4, Inhca, LOC100048884, Tcstv1a, 1700091H14Rik, Adamts10, Ralgapa2, Speer4a1, Ckap2, Ctse,
Iglc3, Rsph1, Brip1os, Mfap5, Il7r, Rnd2, Tmem245, Dek, Speer3, Ighm, Cdc6, Prl7d1, Tmcc2, Cep55, Ahsp, Mkrn2os, 5830407E08Rik, Tcap, Neil1, Pramel3d, 5730406G12Rik, Speer4a2, Pclaf, Astx5, 2210411G17Rik,
Naip5, Aqp1, Serpina1c, Hmgn5, Rassf6, Hsf5, D2Ertd239e, Prss35, Ezh2, BB163080, Slc6a19, Mup10, Cyp2c29, AI415730, Palmd, Pfkm, Insrr, Gcsam, Slitrk1, Gm5142, Ackr5, Slamf7, Gm3373, Hps5, Zfp626,
Irag2, Gzmk, Tnnc1, Colq, Psg28, Nudt12, Cd209d, LOC100040645, Ehd3, C78891, Aldh1a1, Vstm2l, Csprs, Bicra, Med12, Adamts3, Pkd2l1, Gm14632, Dcaf10, Ighg1, Zfp109, Dbp, 6430537I21Rik, Lmo7, Klrg1,
D1Ertd646e, Arhgap11a, Ovgp1, Alb, A430061O12Rik, Tcl1b3, Alas2, Izumo1r, Klrk1, Tsnaxip1, Postn, 9130002K18Rik, 2310024H09Rik, Cda, Tes3-ps, Mki67, Msra, Omd, LOC548102, Atp6v1e2, Hmces, St6gal2, Fmo1, Dctd, Rab26os,
Nlrc3, C77651, Sstr2, Crp, LOC100505208, Gm7536, Cdca5, Uprt, Rpl39l, Cilp, 9530034A14Rik, Gm20747, Slpi, Man1c1, Kcnk16, Tmem67, D430030G11Rik, Rnase4, Ube2q2, Ptpn3, Ca1, 5930409G06Rik, Rabep2, Endov, Aicda,
Slc41a2, Vmn1r51, Gzmb, Pacsin2, AU040096, Gimap3, Ighg, F630007L15Rik, Akna, Pttg1ip2, Clec2d, Gm8267, Ppl, Ogn, Defb10, Igkc, Or2t45, Prg2, Birc5, Vstm2b, Aurkb

Down-regulated or lower (329):
4833414E09Rik, Slamf9, Apobr, Vmn2r84, Galnt12, Atp8b1, Amacr, C79242, Arl10, AF251705, Ctrb1, 9030601B04Rik, Cd177, 5430427G11Rik, Hspa1b, Rbm47, Gm5141, Cep170b, Klf10, Tmem154, Pus7, Lman2l, Zc3hav1l, Zfp113, Zfp687,
Hp, Det1, Bysl, Gfi1, Wars1, Tmsb15b2, Bambi-ps1, Pirb, Ptger2, Cpa1, Tspoap1, Zfp938, LOC100505062, A130088B03Rik, AI314604, Hes1, Gm19966, Map4k1, Ift70a1, Marco, Cela1, AU019157, Stfa2l1, Necap1, Camp,
Ly6d, Igkv4-55, 6720422M22Rik, Nfkb2, Abcc3, Procr, Gm16489, Cyp4b1, Tanc2, Ctrl, Ogfod2, Sox18, E230008O15Rik, Nrn1, Ccn1, L3hypdh, Paqr9, Rasl11a, Lrch2, Camk1, Cd209b, Gm17250, Septin1, Zer1, Msrb1,
Tinagl1, LOC552901, Ech1, Gm16491, Vsig4, H3c7, Pnliprp2, Thbd, Cd14, Pdcd11, Ecm1, Tgfa, Fgfbp3, Csf3r, Smg1, Wdr83os, LOC100504841, Mafb, Eps8l1, AA415437, P4ha1, Zfp607b, C130075A20Rik, Itih3, Ms4a6d,
Tnfsf13, C80425, Try5, Alpl, Ifit1, Actn1, AA407782, Lrp12, Enpp5, Mir1949, Smim13, Ythdc2, Tagln, Cd244a, Acvrl1, 1700123O12Rik, Zg16, Cd300lb, Cebpb, Kctd17, Cpb1, Prss2, C030040A22Rik, Dmbt1, Bmp2,
Klrb1a, Reg1, 3110045A19Rik, Lrsam1, Crispld2, Tasl, Plekhj1, Lncpint, Igkv15-103, Tlx1, D9Wsu90e, Dok3, Ccdc142, Dalrd3, D430033H22Rik, Itgb7, Vav1, BB165335, Zfp458, D5Ertd683e, Ppnr, Rtn1, Morn2, Pias4, Bnip3,
Fbxl6, Ide, Bud13, D730005E14Rik, Gtpbp3, Igkv4-72, AI256396, Homer3, Pla2g5, Prr15l, Pon3, C230007H23Rik, Tmem181c-ps, Igsf11, Nifk, Pnliprp1, Mrpl14, Reg2, Dnase1l1, Triobp, C78704, Prss3b, Mss51, Slfn4, Stat4,
Il1b, Harbi1, Lbh, Arxes2, AI225934, Gnptg, Pglyrp1, Creld2, Eppin, Bop1, Trim32, Brip1, Gzf1, E030024N20Rik, Kctd15, 2310047N11Rik, Sik1, 3110080O07Rik, Arl6, D10Ertd761e, LOC100048743, Lcn2, D7Ertd413e, Sucnr1, Hs6st1,
Mgp, Tlr13, Nkg7, Amy2a4, Tmem219, Shf, Ccl6, Ckb, Isyna1, Foxs1, Gimap7, Snx33, 4732440D04Rik, Tmc6, Qtrt1, 6330522J23Rik, Rps15a-ps6, Pnlip, Igha, St6galnac6, Klre1, Adamts9, Spink1, Sycn, AI120166,
Cpa2, Mpst, AU019559, Rnase1, Gm9899, Fos, Ifitm6, F13a1, Clec4d, Hikeshi, H2-T24, Ccnq, GM19729, Actg2, Clps, Pcp4, Gp2, Cuzd1, A330075M08Rik, Il21r, Abca7, Fcgr3, Trem3, Art2b, Mamld1,
Gm3609, Trgv3, Gpr35, Trmo, C230037E05RIK, Klk1, Fam167a, Tfec, Rin2, Batf, H1f4, Ydjc, H3c15, AA409261, Tbrg3, Aldh5a1, Wt1, Khk, C230066G23Rik, Nup35, Atf5, Stip1, Svep1, Spryd7, Ccr3,
9130401L11Rik, Igkv12-46, Cela2a, Pdia2, 9130221L21Rik, D4Ertd76e, Mcoln3, Sdf2l1, 2310008B10Rik, 2900073C17Rik, Ifnz, Il7, D230040A04Rik, Ccdc88b, Chil3, Wfdc17, Zfp397, C630004L07Rik, Rps4l, Zswim1, Ctsw, Prdm1, B4galnt4, Ifi44, Nrap,
Gbx2, Ecsit, Cel, Zbed5-ps, B3galnt1, Gp5, AU014973, Stard6, LOC640746, Sars2, C920009B18Rik, Lrg1, P2ry12, P2ry6, Fam78a, Gm5879, Igkv6-20, Cpxm1, Supt4a, Pura, Zfp783, Sbno2, Stbd1, Mapk4, A630057N01Rik,
Rex1bd, Ccl8, Fam167b, Cela3b
